Organism: Homo sapiens
Source: Enrichr library LINCS L1000 Chem Pert
Set type: genes differentially expressed after treatment with a drug or compound
Resource: https://clue.io/

Up-regulated or higher (150):
- TNFRSF11B (TNF receptor superfamily member 11b)
- MAPKBP1 (mitogen-activated protein kinase binding protein 1)
- PCMT1 (protein-L-isoaspartate (D-aspartate) O-methyltransferase)
- PRKAR1A (protein kinase cAMP-dependent type I regulatory subunit alpha)
- ARHGAP33 (Rho GTPase activating protein 33)
- NOX4 (NADPH oxidase 4)
- ZNF407 (zinc finger protein 407)
- FBLN2 (fibulin 2)
- LETM1 (leucine zipper and EF-hand containing transmembrane protein 1)
- B9D2 (B9 domain containing 2)
- CXCR1 (C-X-C motif chemokine receptor 1)
- CD40 (CD40 molecule)
- NCR3 (natural cytotoxicity triggering receptor 3)
- ODF2 (outer dense fiber of sperm tails 2)
- TANC2 (tetratricopeptide repeat, ankyrin repeat and coiled-coil containing 2)
- HACL2 (2-hydroxyacyl-CoA lyase 2)
- PPIA (peptidylprolyl isomerase A)
- ITGB5 (integrin subunit beta 5)
- PSD4 (pleckstrin and Sec7 domain containing 4)
- ATXN2L (ataxin 2 like)
- KIF18B (kinesin family member 18B)
- ID4 (inhibitor of DNA binding 4)
- EHD2 (EH domain containing 2)
- TM4SF1 (transmembrane 4 L six family member 1)
- MTMR4 (myotubularin related protein 4)
- PIGC (phosphatidylinositol glycan anchor biosynthesis class C)
- LEPR (leptin receptor)
- TAF6 (TATA-box binding protein associated factor 6)
- ATP6V0A2 (ATPase H+ transporting V0 subunit a2)
- LMO4 (LIM domain only 4)
- SEC63 (SEC63 protein translocation regulator)
- INF2 (inverted formin 2)
- DPT (dermatopontin)
- GUF1 (GTP binding elongation factor GUF1)
- KAT8 (lysine acetyltransferase 8)
- TIMP3 (TIMP metallopeptidase inhibitor 3)
- TFCP2 (transcription factor CP2)
- IFNW1 (interferon omega 1)
- PDE4DIP (phosphodiesterase 4D interacting protein)
- TCF12 (transcription factor 12)
- ARHGAP19 (Rho GTPase activating protein 19)
- AGER (advanced glycosylation end-product specific receptor)
- PYY (peptide YY)
- TBXA2R (thromboxane A2 receptor)
- EPS15 (epidermal growth factor receptor pathway substrate 15)
- ITCH (itchy E3 ubiquitin protein ligase)
- ITGBL1 (integrin subunit beta like 1)
- TAOK2 (TAO kinase 2)
- CARD8 (caspase recruitment domain family member 8)
- HUS1 (HUS1 checkpoint clamp component)
- PPP2R5D (protein phosphatase 2 regulatory subunit B'delta)
- CTAGE1 (cutaneous T cell lymphoma-associated antigen 1)
- PVR (PVR cell adhesion molecule)
- IQSEC3 (IQ motif and Sec7 domain ArfGEF 3)
- KRT31 (keratin 31)
- CST6 (cystatin E/M)
- TCF3 (transcription factor 3)
- DDB2 (damage specific DNA binding protein 2)
- PPP1CA (protein phosphatase 1 catalytic subunit alpha)
- URI1 (URI1 prefoldin like chaperone)
- RAB14 (RAB14, member RAS oncogene family)
- TMPRSS3 (transmembrane serine protease 3)
- ATXN1 (ataxin 1)
- AAK1 (AP2 associated kinase 1)
- TDRD3 (tudor domain containing 3)
- NRP1 (neuropilin 1)
- NR2E3 (nuclear receptor subfamily 2 group E member 3)
- CCL17 (C-C motif chemokine ligand 17)
- IGHM (immunoglobulin heavy constant mu)
- HIC2 (HIC ZBTB transcriptional repressor 2)
- NRXN2 (neurexin 2)
- DCAF11 (DDB1 and CUL4 associated factor 11)
- MAP2K2 (mitogen-activated protein kinase kinase 2)
- HK1 (hexokinase 1)
- TGM5 (transglutaminase 5)
- KRT19P2 (keratin 19 pseudogene 2)
- ATP2B1 (ATPase plasma membrane Ca2+ transporting 1)
- PRDM9 (PR/SET domain 9)
- MAPRE3 (microtubule associated protein RP/EB family member 3)
- MTMR7 (myotubularin related protein 7)
- NPM1 (nucleophosmin 1)
- PRNP (prion protein (Kanno blood group))
- NPHS1 (NPHS1 adhesion molecule, nephrin)
- AFF1 (ALF transcription elongation factor 1)
- MT1G (metallothionein 1G)
- NAV2 (neuron navigator 2)
- ARHGAP35 (Rho GTPase activating protein 35)
- IMPDH1 (inosine monophosphate dehydrogenase 1)
- DENND1B (DENN domain containing 1B)
- LMX1B (LIM homeobox transcription factor 1 beta)
- HSPG2 (heparan sulfate proteoglycan 2)
- NBR1 (NBR1 autophagy cargo receptor)
- HTR3A (5-hydroxytryptamine receptor 3A)
- QKI (QKI, KH domain containing RNA binding)
- DICER1 (dicer 1, ribonuclease III)
- OLFML2B (olfactomedin like 2B)
- JMJD7 (jumonji domain containing 7)
- EN1 (engrailed homeobox 1)
- TGFBR2 (transforming growth factor beta receptor 2)
- IGKC (immunoglobulin kappa constant)
- DCAF8 (DDB1 and CUL4 associated factor 8)
- HSPA14 (heat shock protein family A (Hsp70) member 14)
- ADAMTS8 (ADAM metallopeptidase with thrombospondin type 1 motif 8)
- ZNF329 (zinc finger protein 329)
- WSB1 (WD repeat and SOCS box containing 1)
- SND1-IT1 (SND1 intronic transcript 1)
- MIS18A (MIS18 kinetochore protein A)
- NSUN6 (NOP2/Sun RNA methyltransferase 6)
- TNFAIP8 (TNF alpha induced protein 8)
- NOX1 (NADPH oxidase 1)
- LAMP2 (lysosome associated membrane protein 2)
- ITIH4 (inter-alpha-trypsin inhibitor heavy chain 4)
- ITM2B (integral membrane protein 2B)
- SYNRG (synergin gamma)
- KCNMA1 (potassium calcium-activated channel subfamily M alpha 1)
- DPYSL4 (dihydropyrimidinase like 4)
- GPALPP1 (GPALPP motifs containing 1)
- CCKAR (cholecystokinin A receptor)
- PPFIBP2 (PPFIB scaffold protein 2)
- COCH (cochlin)
- PPP6R1 (protein phosphatase 6 regulatory subunit 1)
- CCND2 (cyclin D2)
- MEIS3P1 (Meis homeobox 3 pseudogene 1)
- TMEM63A (transmembrane protein 63A)
- PRR14 (proline rich 14)
- IFNGR1 (interferon gamma receptor 1)
- PTMA (prothymosin alpha)
- ABCA1 (ATP binding cassette subfamily A member 1)
- TRIM3 (tripartite motif containing 3)
- SERPINE1 (serpin family E member 1)
- TM9SF1 (transmembrane 9 superfamily member 1)
- TCP10L3 (t-complex 10 like 3 (pseudogene))
- CYP4A11 (cytochrome P450 family 4 subfamily A member 11)
- KCNJ12 (potassium inwardly rectifying channel subfamily J member 12)
- LY75 (lymphocyte antigen 75)
- BAHCC1 (BAH domain and coiled-coil containing 1)
- PRDM5 (PR/SET domain 5)
- NPM3 (nucleophosmin/nucleoplasmin 3)
- NRL (neural retina leucine zipper)
- ZKSCAN4 (zinc finger with KRAB and SCAN domains 4)
- TBX10 (T-box transcription factor 10)
- NTRK2 (neurotrophic receptor tyrosine kinase 2)
- IL16 (interleukin 16)
- CYP1A2 (cytochrome P450 family 1 subfamily A member 2)
- LIG3 (DNA ligase 3)
- NPY (neuropeptide Y)
- NPAS2 (neuronal PAS domain protein 2)
- RAB3GAP2 (RAB3 GTPase activating non-catalytic protein subunit 2)
- HUNK (hormonally up-regulated Neu-associated kinase)
- KCNK5 (potassium two pore domain channel subfamily K member 5)

Down-regulated or lower (158):
ASRGL1, ESS2, AP3S2, BRCA2, ARMH3, CNOT4, ASPHD1, DIAPH1, MISP, RBM48, CCL5, APBB2, GNG5, ADAMTS9, CRK, PLS1, GFI1B, FANCA, FLJ11292, GBX2, DSG2, HPRT1, SHB, MYL9, HDGFL3,
CELF2, FZR1, EPHB2, FBXO11, EMX1, ATF4, BAD, BMP1, EML3, ASCL1, FKBP4, DIAPH2-AS1, CABIN1, AURKA, IQGAP1, TMEM230, E2F4, CADM4, CHD3, UBE2J1, SCAND1, CCDC40, ANKRD12, B4GALT3, ESRRA,
CASKIN2, HROB, DAXX, GTF2E2, MAP3K4, AMPD3, DDX19A, ADCY2, QTMAN, FAM184A, APMAP, EIF5, CEP83, CDC25B, SRC, CAPRIN1, BCAT2, CALM1, SLC25A16, FERMT2, DDR1, C2CD2, ASGR1, IARS2, CD209,
COPS8, C9, ATP9A, BTC, CREBL2, ASB1, CCDC33, APOD, ABHD2, DAG1, RPL39L, ELK4, CHRNA6, CYP1A1, TPM1, CD81, EEF1D, JMJD6, FAM222B, C6orf62, CCDC144A, DCP1A, KIFBP, CD86, FAM13A,
CD47, C19orf53, EP300, LRP10, ADGRB3, C8A, ART1, CEP135, CIAO3, HESX1, EHD1, SATB1, FLOT1, SCP2, UTP25, APOC4, BID, ASS1, ARNT2, SOCS2, DNAJC9, RAB27A, PROS1, DSP, JADE2,
LINC00588, CRB1, STAT5B, IL13RA1, GPRASP3, EIF1AX, CDK2, DNAJB4, CHIC2, AP4E1, CLN3, BECN1, DRAP1, EXOC7, ETV4, FCAR, ENGASE, ATXN7L1, MAP4K4, CTSS, B3GNT3, CDC14B, B3GALT1, ACTN4, GABRA4,
TNFRSF21, CAPNS1, VPS28, RNH1, CARD10, BMI1, CACYBP, BNC2

Set: CPC014 A549 24H-hy-10459-10.0
